CRCGN010_HEPG2_24H:D08
Homo sapiens, Harmonizome dataset Carcinogenome Chemical Perturbation Carcinogenicity Signatures

n-nitrosodiethanolamine 19.7 um perturbation at 24 h in HEPG2 (Carcinogenome)

Set type: small molecule perturbation
Association: gene-small molecule perturbation associations by differential expression of gene following small molecule perturbation
Measurement: gene expression by L1000 assay

Increased expression (46):
- PPARG (peroxisome proliferator activated receptor gamma)
- ABHD6 (abhydrolase domain containing 6, acylglycerol lipase)
- MAP7 (microtubule associated protein 7)
- IKBKE (inhibitor of nuclear factor kappa B kinase subunit epsilon)
- ATP11B (ATPase phospholipid transporting 11B (putative))
- NR3C1 (nuclear receptor subfamily 3 group C member 1)
- GATA3 (GATA binding protein 3)
- CXCL2 (C-X-C motif chemokine ligand 2)
- PNKP (polynucleotide kinase 3'-phosphatase)
- MINDY1 (MINDY lysine 48 deubiquitinase 1)
- PRR15L (proline rich 15 like)
- HERC6 (HECT and RLD domain containing E3 ubiquitin protein ligase family member 6)
- RELB (RELB proto-oncogene, NF-kB subunit)
- UBQLN2 (ubiquilin 2)
- CIAO3 (cytosolic iron-sulfur assembly component 3)
- NOTCH1 (notch receptor 1)
- P4HTM (prolyl 4-hydroxylase, transmembrane)
- NUDT9 (nudix hydrolase 9)
- ABCC5 (ATP binding cassette subfamily C member 5)
- NMU (neuromedin U)
- BPHL (biphenyl hydrolase like)
- MOK (MOK protein kinase)
- DIPK1A (divergent protein kinase domain 1A)
- TREM1 (triggering receptor expressed on myeloid cells 1)
- JADE2 (jade family PHD finger 2)
- AGL (amylo-alpha-1,6-glucosidase and 4-alpha-glucanotransferase)
- STIMATE (STIM activating enhancer)
- CSK (C-terminal Src kinase)
- DYNLT3 (dynein light chain Tctex-type 3)
- C2CD2 (C2 calcium dependent domain containing 2)
- SMIM40 (small integral membrane protein 40)
- CDPF1 (cysteine rich DPF motif domain containing 1)
- GFOD1 (Gfo/Idh/MocA-like oxidoreductase domain containing 1)
- CHMP6 (charged multivesicular body protein 6)
- SFTPB (surfactant protein B)
- HSPA8 (heat shock protein family A (Hsp70) member 8)
- ATF7IP2 (activating transcription factor 7 interacting protein 2)
- LPAR2 (lysophosphatidic acid receptor 2)
- SPRED2 (sprouty related EVH1 domain containing 2)
- GLIPR1 (GLI pathogenesis related 1)
- GPATCH8 (G-patch domain containing 8)
- CEP57 (centrosomal protein 57)
- TBXA2R (thromboxane A2 receptor)
- ALCAM (activated leukocyte cell adhesion molecule)
- KDM5A (lysine demethylase 5A)
- TNFRSF1A (TNF receptor superfamily member 1A)

Decreased expression (41):
CCNB2, PCNA, VAT1, IARS2, LDHD, CASP7, GADD45A, MRPS2, SNX11, KDM3A, PKIG, TARBP1, CCNB1, ST6GALNAC2, PLEKHJ1, ZNF586, ARID5B, OXA1L, HERPUD1, LOC124907782, ZW10, XPO7, SLC7A5, NT5DC2, FHL2,
CNDP2, DDX3Y, FABP5, DERA, PRPF4, ANAPC15, CD58, HMG20B, RNPEP, FECH, CPOX, CCND3, KEL, RETN, VPS37B, IVNS1ABP
